Silenced gene: DCAKD
Species: Homo sapiens
Database: CM4AI KOLF21J CRISPRi Gene Perturbation Atlas, Harmonizome

Up-regulated genes (252):
ACSM1 ACTL8 ADAM7 ALOX15B AMER2 ANKRD13B ANKRD55 ARAP2 ARGLU1 ARHGEF15 ARL8B ASCL3 ASIC3 ATG4A B3GNT4 BARHL2 BCL9 BIN2 BTK BZW2 C1orf105 C1QL3 C2CD4A C2orf78 C9orf152
CAMP CCDC152 CCDC71L CCR8 CD248 CD34 CD68 CDCP2 CDKN2B CEP57L1 CFAP276 CFAP410 CHODL CLEC14A CLIC5 COL19A1 CREBZF CRTC1 CSNK2A3 CTAGE9 CYP26A1 DDTL DDX20 DDX3X DMRT2
DNAH12 DNAJB13 EBF3 EFR3A EIF4G2 EPPIN EPS15 ERAS ERFE EVPL FAM180B FAM9B FBXL5 FCRLB FGF19 FGF20 FGF9 FOSB FOXO6 FZD1 G6PC2 GABRA6 GAD1 GAPDHS GIPR
GJB6 GNG8 GNLY GOLGA6D GPAT2 GPR52 GRM6 GRP GSG1 H2AC15 H3-7 HHEX HMOX1 HMX1 HNRNPAB HNRNPR HS3ST6 HSD17B13 HTR2A IFT70A IGF2BP3 IL5 INSRR ITGAL ITIH1
ITIH2 IZUMO4 KCNH3 KCNIP3 KCNJ2 KCNK10 KCNT1 KCNV1 KIF4B KLHL21 KLHL34 KLK3 KLK4 KPNA5 KRT17 LAMP5 LCN2 LDB3 LILRA6 LPAR5 LRRIQ3 LRRIQ4 LTB LVRN LYNX1
LYPD5 MANF MANSC4 MAP3K19 MCHR1 MDGA1 MOB3B MPIG6B MPP4 MROH2A MUCL3 MUSTN1 MYH7B NHLH1 NIBAN3 NKX3-1 NME5 NOD2 NOL6 NPFF NPFFR1 NPIPB8 NR5A1 NSG2 NTNG2
NUGGC OBSCN OLAH OPRK1 OR10A5 OR51B2 OR52N5 OTOG P2RX1 P2RX3 PCDHA3 PCDHA6 PDCD1 PDE1A PDIK1L PDZRN4 PIWIL2 PLA2G4B PLEKHA2 PNMA3 PNMA5 POM121L2 POTEF PRKD1 PRMT3
PRSS21 PTCD3 PTGIR PTGR3 PTX3 QTRT1 RASA4B RBM46 REG1A RENBP RGCC RIBC1 RNASEL RNF122 ROM1 RPTOR RSPH1 RSPO3 SCEL SCYL2 SERPINB3 SH3GL1 SH3TC2 SIAH3 SIGLEC15
SLC16A11 SLC16A14 SLC17A6 SLC17A8 SLC22A7 SLC25A41 SLC26A7 SLC46A3 SMIM22 SMIM35 SMO SNX30 SPATA45 SPATA46 SPINK14 SPMAP2L SPP2 SPTBN5 STK39 SYS1 TAF9B TAS2R46 TBX1 TCEA3 TCERG1L
TCN2 TENM2 TIPRL TLDC2 TLE2 TMEM273 TNFRSF11B TOM1L2 TRAPPC10 TRIL TRMT11 TSG101 TSHZ1 TYR UGT2B7 UHRF2 UPB1 UPP2 VAPA VCPKMT ZG16 ZNF235 ZNF322 ZNF410 ZNF474
ZNF541 ZPBP
